# CPC019 HA1E 6H-BRD-K71554540-10.0

Organism: Homo sapiens
Source: Enrichr library LINCS L1000 Chem Pert
Set type: genes differentially expressed after treatment with a drug or compound
Resource: https://clue.io/

Up-regulated or higher (54):
IL27RA CCDC25 ZNF10 NRAS ARHGAP35 SPICE1 DEXI MARS1 AAK1 TBC1D30 ARHGAP33 PPIA IL13RA1 PPFIBP2 HTR3A ACHE LOC100508797 EPAS1 CES1P1 PYY STK38 SNAP25 HBB FRMPD1 SH2D3A
BAHD1 LSM14A CNDP2 HDGFL3 PRPF4 RAB11FIP2 EIF5A PSMA7 MGRN1 ESR1 KLHL35 ARHGAP32 SEC23A ARFRP1 GOLGA2 SIGLEC8 IL6ST ZNF250 CCL5 MAOB CLEC7A ITCH STAU1 C6orf62 BID
IGFALS RPL28 DNAI2 ACO2

Down-regulated or lower (42):
ABHD5, ACBD3, ADAM28, AIPL1, AKIRIN2-AS1, AKR1A1, ALOX5AP, ANAPC5, APBB2, APOBEC3A, ATP13A1, BCAT1, CAPRIN1, CPS1, CSN1S1, CYP1A2, DYRK2, ETHE1, FAM234B, FOSL1, FPR2, FZD9, GLP1R, GP9, GREM2,
GYS1, HFE, HMBS, HMGA2, INO80B, IPO7, LOX, NFE2L2, PNLIPRP2, PPP2R3C, PSMD9, RAB11B, TMEM258, TOP2A, VPS26C, WASHC3, ZNF83
